# celecoxib-922

Organism: Homo sapiens
Source: Harmonizome dataset CMAP Signatures of Differentially Expressed Genes for Small Molecules
Set type: small molecule perturbation
Association: gene-small molecule associations by differential expression of gene following small molecule perturbation
Measurement: gene expression by microarray

Increased expression (100):
- ACE (angiotensin I converting enzyme)
- AKAP13 (A-kinase anchoring protein 13)
- AP5Z1 (adaptor related protein complex 5 subunit zeta 1)
- ARL4C (ARF like GTPase 4C)
- ASAP3 (ArfGAP with SH3 domain, ankyrin repeat and PH domain 3)
- ATF3 (activating transcription factor 3)
- ATP2B2 (ATPase plasma membrane Ca2+ transporting 2)
- B3GALT4 (beta-1,3-galactosyltransferase 4)
- B4GALT6 (beta-1,4-galactosyltransferase 6)
- BHLHE40 (basic helix-loop-helix family member e40)
- CADM4 (cell adhesion molecule 4)
- CAMTA2 (calmodulin binding transcription activator 2)
- CCNJL (cyclin J like)
- CEMIP (cell migration inducing hyaluronidase 1)
- CFAP45 (cilia and flagella associated protein 45)
- CLEC10A (C-type lectin domain containing 10A)
- CSGALNACT1 (chondroitin sulfate N-acetylgalactosaminyltransferase 1)
- DAPP1 (dual adaptor of phosphotyrosine and 3-phosphoinositides 1)
- DDIT3 (DNA damage inducible transcript 3)
- DNAJB9 (DnaJ heat shock protein family (Hsp40) member B9)
- DTNA (dystrobrevin alpha)
- EGR1 (early growth response 1)
- EPN2 (epsin 2)
- FLOT1 (flotillin 1)
- FOS (Fos proto-oncogene, AP-1 transcription factor subunit)
- FOSL1 (FOS like 1, AP-1 transcription factor subunit)
- GEM (GTP binding protein overexpressed in skeletal muscle)
- GLUD2 (glutamate dehydrogenase 2)
- GPATCH2L (G-patch domain containing 2 like)
- GUSBP3 (GUSB pseudogene 3)
- H2AC15 (H2A clustered histone 15)
- H2AC8 (H2A clustered histone 8)
- H3C2 (H3 clustered histone 2)
- H4C8 (H4 clustered histone 8)
- HSDL2 (hydroxysteroid dehydrogenase like 2)
- HSF4 (heat shock transcription factor 4)
- HYAL4 (hyaluronidase 4)
- IRF1 (interferon regulatory factor 1)
- ITGB4 (integrin subunit beta 4)
- ITPR1 (inositol 1,4,5-trisphosphate receptor type 1)
- JUN (Jun proto-oncogene, AP-1 transcription factor subunit)
- KANSL3 (KAT8 regulatory NSL complex subunit 3)
- KRTAP1-3 (keratin associated protein 1-3)
- LHX6 (LIM homeobox 6)
- LIN7A (lin-7 cell polarity scaffold A)
- LRRC40 (leucine rich repeat containing 40)
- MAFF (MAF bZIP transcription factor F)
- MED25 (mediator complex subunit 25)
- MINK1 (misshapen like kinase 1)
- MMP19 (matrix metallopeptidase 19)
- MTMR1 (myotubularin related protein 1)
- MUC5AC (mucin 5AC, oligomeric mucus/gel-forming)
- MXD4 (MAX dimerization protein 4)
- NF1 (neurofibromin 1)
- NGLY1 (N-glycanase 1)
- NIPAL2 (NIPA like domain containing 2)
- NNAT (neuronatin)
- NPTX1 (neuronal pentraxin 1)
- NR4A1 (nuclear receptor subfamily 4 group A member 1)
- NUMA1 (nuclear mitotic apparatus protein 1)
- PAX4 (paired box 4)
- PBX2 (PBX homeobox 2)
- PCDH12 (protocadherin 12)
- PDGFB (platelet derived growth factor subunit B)
- PEX7 (peroxisomal biogenesis factor 7)
- PHC3 (polyhomeotic homolog 3)
- PLTP (phospholipid transfer protein)
- PMAIP1 (phorbol-12-myristate-13-acetate-induced protein 1)
- PPP1R15A (protein phosphatase 1 regulatory subunit 15A)
- PRDM12 (PR/SET domain 12)
- PRDX2 (peroxiredoxin 2)
- PRKAA1 (protein kinase AMP-activated catalytic subunit alpha 1)
- PRKD3 (protein kinase D3)
- PTHLH (parathyroid hormone like hormone)
- PTPN2 (protein tyrosine phosphatase non-receptor type 2)
- RCHY1 (ring finger and CHY zinc finger domain containing 1)
- RNF126P1 (ring finger protein 126 pseudogene 1)
- ROCK2 (Rho associated coiled-coil containing protein kinase 2)
- RUNDC3B (RUN domain containing 3B)
- SAP30 (Sin3A associated protein 30)
- SIDT1 (SID1 transmembrane family member 1)
- SIGLEC8 (sialic acid binding Ig like lectin 8)
- SLC20A2 (solute carrier family 20 member 2)
- SLC7A11 (solute carrier family 7 member 11)
- SNX13 (sorting nexin 13)
- SRRT (serrate, RNA effector molecule)
- ST3GAL6 (ST3 beta-galactoside alpha-2,3-sialyltransferase 6)
- ST6GAL1 (ST6 beta-galactoside alpha-2,6-sialyltransferase 1)
- STEEP1 (STING1 ER exit protein 1)
- SURF1 (SURF1 cytochrome c oxidase assembly factor)
- TBC1D2 (TBC1 domain family member 2)
- TMEM63A (transmembrane protein 63A)
- TNFAIP3 (TNF alpha induced protein 3)
- TRIM23 (tripartite motif containing 23)
- TRIO (trio Rho guanine nucleotide exchange factor)
- TTC28 (tetratricopeptide repeat domain 28)
- TXNIP (thioredoxin interacting protein)
- VEGFA (vascular endothelial growth factor A)
- ZNF783 (zinc finger protein 783)
- ZRSR2P1 (ZRSR2 pseudogene 1)

Decreased expression (97):
ALKBH1, ALKBH4, ANKEF1, ARHGEF26, ARID3A, ATP7A, BTBD2, C14orf93, CA5BP1, CCDC85C, CEBPA, CEP85, CORO1A, CORT, CYB5R1, CYP26A1, DELE1, DHDDS, DTX4, EMC7, EPHB3, ERCC5, ETAA1, F8, FAM114A2,
FAM30A, FASTKD1, FMO4, FURIN, GLTP, GNL3LP1, HPS6, HSPA2, IFT140, IL17RA, INCENP, JMJD4, KRT15, LLGL2, MAP4K2, MAP9, MAPK3, MAST3, MATK, MGAT1, MINDY3, MRPL52, MRPS18C, NAG18, OPA3,
PARP12, PCDHA5, PDE6B, PHACTR4, PIBF1, PLA2G15, POLH, PRPH, PSKH1, RAB11FIP5, RAMP1, RBL1, RNF39, ROBO1, SAMD9, SART1, SERPINF1, SIRAL2, SLC12A7, SLC12A9, SLC39A7, SLC46A3, SNAPC2, SNHG3, SOAT1,
STX5, TESK1, THOP1, TIGD6, TIMM50, TMEM183A, TRAF6, UBQLN4, USP27X, USP5, VGF, WDR25, ZBTB48, ZDHHC11, ZKSCAN3, ZNF226, ZNF35, ZNF408, ZNF74, ZNF76, ZNF768, ZNF787
